# CPC014 HT29 6H-a-1065-10.0

Organism: Homo sapiens
Source: Enrichr library LINCS L1000 Chem Pert
Set type: genes differentially expressed after treatment with a drug or compound
Resource: https://clue.io/

Up-regulated or higher (38):
ADA, ADAMTS7, ALG12, ARFGEF1, ATP5PD, ATP6V0A1, CACNA1G, CACNG4, CACNG5, CALU, CAPN1, CAPN10, CAPN9, CCT6A, CD33, CDKN2D, CLEC4A, COCH, COMMD4, CRH, CRYZ, DST, EBP, EFCAB11, EIF1AX,
EPAS1, EPHA3, GREM1, GTF2H3, IDUA, JPT2, KCNQ2, MYO10, NALF2, PLCE1, PRAMEF11, PROS1, TCP11L1

Down-regulated or lower (32):
- RXYLT1 (ribitol xylosyltransferase 1)
- ARAP3 (ArfGAP with RhoGAP domain, ankyrin repeat and PH domain 3)
- IFNA2 (interferon alpha 2)
- HS3ST1 (heparan sulfate-glucosamine 3-sulfotransferase 1)
- SESN1 (sestrin 1)
- EDA (ectodysplasin A)
- FBN1 (fibrillin 1)
- GNPDA1 (glucosamine-6-phosphate deaminase 1)
- CD84 (CD84 molecule)
- HAL (histidine ammonia-lyase)
- EIF4EBP1 (eukaryotic translation initiation factor 4E binding protein 1)
- TNIP1 (TNFAIP3 interacting protein 1)
- ARL1 (ARF like GTPase 1)
- UBE3C (ubiquitin protein ligase E3C)
- GPAA1 (glycosylphosphatidylinositol anchor attachment 1)
- COBLL1 (cordon-bleu WH2 repeat protein like 1)
- AHCYL2 (adenosylhomocysteinase like 2)
- AURKA (aurora kinase A)
- GATA3 (GATA binding protein 3)
- PRKCI (protein kinase C iota)
- BMP1 (bone morphogenetic protein 1)
- DR1 (down-regulator of transcription 1)
- FKBP4 (FKBP prolyl isomerase 4)
- NCK2 (NCK adaptor protein 2)
- ADRB3 (adrenoceptor beta 3)
- MRPL19 (mitochondrial ribosomal protein L19)
- GAS2 (growth arrest specific 2)
- CDC73 (cell division cycle 73)
- DPP6 (dipeptidyl peptidase like 6)
- LPGAT1 (lysophosphatidylglycerol acyltransferase 1)
- DLEC1 (DLEC1 cilia and flagella associated protein)
- EED (embryonic ectoderm development)
